# HOXC8

Organism: Homo sapiens
Source: CM4AI KOLF21J CRISPRi Gene Perturbation Atlas, Harmonizome

Up-regulated genes (236):
ABCC9, ACAT2, ACKR1, ACOT12, ADH1A, ADRB3, AHRR, AK5, AKR1B1, AKR1B15, ALOX5AP, ALOXE3, ANGPTL8, AOC1, APOL6, ARHGAP9, ARHGDIG, ART4, ASB4, ASIC3, AWAT1, BCAN, BPIFC, C11orf91, C1orf185,
C9orf152, CACNG3, CATIP, CATSPERH, CBLC, CCDC197, CCDC42, CCL5, CD3D, CD52, CDC42BPA, CDH18, CEBPE, CEP70, CHAF1B, CLEC1A, CLEC6A, CNTROB, COL20A1, CORO7, COX7B2, CRTAC1, CTXND1, CYP26C1, CYP3A4,
DENND2D, DGAT2L6, DHH, DRC1, E2F5, ENTPD1, ERAP2, ESRRB, FAM209B, FAM25A, FBH1, FBXO39, FFAR4, FNDC8, FOXS1, FRZB, FSHR, FSTL3, G6PD, GFRA1, GHSR, GLMN, GOLGA6B, GOLGA6L4, GP5,
GPR146, GPR50, GSTT2, GYPB, GZMM, HELZ, HGD, IFNAR1, IGIP, IL1A, IL22RA1, IL33, INSM1, IQCJ, IRX1, ITGAM, ITGBL1, JADE2, KANSL1L, KCNA3, KCNA5, KCNJ1, KL, KLHL1, KLHL33,
LENEP, LEP, LGI1, LILRB3, LOXL4, LRRK1, LTA4H, LTB4R2, LURAP1L, LYVE1, MAGEA6, MBD2, MEPE, MLN, MPP4, MRPL4, MS4A6E, MUC13, MYL10, MYO7B, NAB1, NANOS2, NCF1, NLGN2, NLRP6,
NPIPA7, NT5C, NUTM2D, NYAP2, OLAH, OR14A16, OR2B2, OR51B5, OR52A5, OR56A4, OR56B2, OR6A2, OR8G5, OTOF, OTOL1, OTOP2, OTX1, P2RX3, PCDHA2, PDGFRA, PDK3, PGPEP1L, PHOX2A, PIGW, PLA2G4F,
PLAAT2, PNLDC1, POR, POU4F3, PPP2R5A, PRB2, PRDM16, PRPF8, PRR15L, PRR4, PRRC2A, PSMD3, PTGER4, PTTG2, PVR, RAET1G, RASL10A, RBMXL3, RESP18, RHCG, RHOBTB3, RNASE7, RNF208, SAMD15, SCNN1G,
SERINC2, SLC12A6, SLC22A8, SLC34A3, SLC35F2, SLC35F4, SLC6A4, SLCO6A1, SLK, SLX1A, SMPX, SMYD4, SOWAHB, SOX1, SP5, SP7, SPATA31G1, SPDYE17, SPMIP4, SPZ1, STMN4, SULT2A1, SUN3, TAS1R1, TAS2R50,
TGM3, TGM4, THTPA, TLR8, TMEM225B, TMPRSS11A, TMPRSS11F, TMUB1, TNC, TNFRSF6B, TNS4, TPP1, TRAPPC3L, TRIM31, TRIM56, TRIM7, TRPC7, TSGA13, TSPAN16, TSPAN8, UTP15, VAMP8, VCAN, VN1R5, VSX2,
WFDC1, WFDC6, WNT8B, XAF1, XKR3, YPEL2, ZC3H10, ZC3H11B, ZNF322, ZNF716, ZNF99
